CPC017 ASC 24H-mg-132-10.0
Homo sapiens, Enrichr library LINCS L1000 Chem Pert

Set type: genes differentially expressed after treatment with a drug or compound
Resource: https://clue.io/

Up-regulated or higher (149):
- ALDH3A1 (aldehyde dehydrogenase 3 family member A1)
- BAHCC1 (BAH domain and coiled-coil containing 1)
- MEIS3P1 (Meis homeobox 3 pseudogene 1)
- TKFC (triokinase and FMN cyclase)
- CLIP1 (CAP-Gly domain containing linker protein 1)
- BFSP2 (beaded filament structural protein 2)
- PNMA2 (PNMA family member 2)
- ATP2B2 (ATPase plasma membrane Ca2+ transporting 2)
- PLXDC1 (plexin domain containing 1)
- KXD1 (KxDL motif containing 1)
- AFAP1 (actin filament associated protein 1)
- ANXA11 (annexin A11)
- EHD1 (EH domain containing 1)
- CACNA1D (calcium voltage-gated channel subunit alpha1 D)
- ECEL1 (endothelin converting enzyme like 1)
- NOS3 (nitric oxide synthase 3)
- UBQLN2 (ubiquilin 2)
- HNRNPAB (heterogeneous nuclear ribonucleoprotein A/B)
- GSC2 (goosecoid homeobox 2)
- E2F2 (E2F transcription factor 2)
- ZNF16 (zinc finger protein 16)
- KIF5C (kinesin family member 5C)
- TMEM97 (transmembrane protein 97)
- CARMIL1 (capping protein regulator and myosin 1 linker 1)
- HAVCR1 (hepatitis A virus cellular receptor 1)
- GOLGA2 (golgin A2)
- CLDN7 (claudin 7)
- BMP15 (bone morphogenetic protein 15)
- GYS1 (glycogen synthase 1)
- NFE2L2 (NFE2 like bZIP transcription factor 2)
- GLRA3 (glycine receptor alpha 3)
- FOXC2 (forkhead box C2)
- CHEK1 (checkpoint kinase 1)
- APEH (acylaminoacyl-peptide hydrolase)
- OAT (ornithine aminotransferase)
- ARHGDIA (Rho GDP dissociation inhibitor alpha)
- CHI3L1 (chitinase 3 like 1)
- BCL11A (BCL11 transcription factor A)
- EML3 (EMAP like 3)
- CDC5L (cell division cycle 5 like)
- CAPN11 (calpain 11)
- CCND1 (cyclin D1)
- RFC2 (replication factor C subunit 2)
- MYO1F (myosin IF)
- MTMR7 (myotubularin related protein 7)
- ZZEF1 (zinc finger ZZ-type and EF-hand domain containing 1)
- HSPH1 (heat shock protein family H (Hsp110) member 1)
- KIF18B (kinesin family member 18B)
- NCR3 (natural cytotoxicity triggering receptor 3)
- ADRA1A (adrenoceptor alpha 1A)
- VPS26C (VPS26 endosomal protein sorting factor C)
- CALM3 (calmodulin 3)
- ZNF148 (zinc finger protein 148)
- ADIPOR1 (adiponectin receptor 1)
- JPT2 (Jupiter microtubule associated homolog 2)
- HNF4G (hepatocyte nuclear factor 4 gamma)
- CD44 (CD44 molecule (IN blood group))
- CRABP1 (cellular retinoic acid binding protein 1)
- ATF1 (activating transcription factor 1)
- AQP1 (aquaporin 1 (Colton blood group))
- DKK3 (dickkopf Wnt signaling pathway inhibitor 3)
- ITGB1 (integrin subunit beta 1)
- DIPK2B (divergent protein kinase domain 2B)
- CCL25 (C-C motif chemokine ligand 25)
- FOXN3 (forkhead box N3)
- A4GALT (alpha 1,4-galactosyltransferase (P1PK blood group))
- ATP1A1 (ATPase Na+/K+ transporting subunit alpha 1)
- ZNF586 (zinc finger protein 586)
- PLSCR2 (phospholipid scramblase 2)
- CBX3 (chromobox 3)
- IGHM (immunoglobulin heavy constant mu)
- ALMS1 (ALMS1 centrosome and basal body associated protein)
- CHMP6 (charged multivesicular body protein 6)
- PANX1 (pannexin 1)
- DR1 (down-regulator of transcription 1)
- CENPC (centromere protein C)
- FXR1 (FMR1 autosomal homolog 1)
- ACAN (aggrecan)
- HSP90B1 (heat shock protein 90 beta family member 1)
- HTATSF1 (HIV-1 Tat specific factor 1)
- WASHC4 (WASH complex subunit 4)
- BRS3 (bombesin receptor subtype 3)
- TNC (tenascin C)
- HNRNPH3 (heterogeneous nuclear ribonucleoprotein H3)
- MAP3K7 (mitogen-activated protein kinase kinase kinase 7)
- DPM2 (dolichyl-phosphate mannosyltransferase subunit 2, regulatory)
- DTNA (dystrobrevin alpha)
- B4GALT4 (beta-1,4-galactosyltransferase 4)
- NBR1 (NBR1 autophagy cargo receptor)
- ESR1 (estrogen receptor 1)
- BSPRY (B-box and SPRY domain containing)
- SLC29A1 (solute carrier family 29 member 1 (Augustine blood group))
- PHKB (phosphorylase kinase regulatory subunit beta)
- DICER1 (dicer 1, ribonuclease III)
- PRNP (prion protein (Kanno blood group))
- SMC1A (structural maintenance of chromosomes 1A)
- ITGA2B (integrin subunit alpha 2b)
- ECD (ecdysoneless cell cycle regulator)
- ATP6V1E1 (ATPase H+ transporting V1 subunit E1)
- AURKA (aurora kinase A)
- DDIT4 (DNA damage inducible transcript 4)
- DYNC1LI1 (dynein cytoplasmic 1 light intermediate chain 1)
- ATXN10 (ataxin 10)
- NUSAP1 (nucleolar and spindle associated protein 1)
- MPIG6B (megakaryocyte and platelet inhibitory receptor G6b)
- FCER1G (Fc epsilon receptor Ig)
- COL1A1 (collagen type I alpha 1 chain)
- ATP5F1D (ATP synthase F1 subunit delta)
- TAF4 (TATA-box binding protein associated factor 4)
- AGO2 (argonaute RISC catalytic component 2)
- ANAPC5 (anaphase promoting complex subunit 5)
- HNRNPH2 (heterogeneous nuclear ribonucleoprotein H2)
- ARID1A (AT-rich interaction domain 1A)
- NTRK2 (neurotrophic receptor tyrosine kinase 2)
- DVL1 (dishevelled segment polarity protein 1)
- LAMB4 (laminin subunit beta 4)
- DNAJC24 (DnaJ heat shock protein family (Hsp40) member C24)
- EMC7 (ER membrane protein complex subunit 7)
- HADHA (hydroxyacyl-CoA dehydrogenase trifunctional multienzyme complex subunit alpha)
- KCNN4 (potassium calcium-activated channel subfamily N member 4)
- PTK2B (protein tyrosine kinase 2 beta)
- PSIP1 (PC4 and SRSF1 interacting protein 1)
- FNBP1 (formin binding protein 1)
- ELF5 (E74 like ETS transcription factor 5)
- NRL (neural retina leucine zipper)
- DDX28 (DEAD-box helicase 28)
- AKR1B1 (aldo-keto reductase family 1 member B)
- CEACAM7 (CEA cell adhesion molecule 7)
- MT1G (metallothionein 1G)
- CST8 (cystatin 8)
- CNMD (chondromodulin)
- GTF2H2B (general transcription factor IIH subunit 2B (pseudogene))
- PCM1 (pericentriolar material 1)
- SMG7-AS1 (SMG7 antisense RNA 1)
- TIMP2 (TIMP metallopeptidase inhibitor 2)
- NREP (neuronal regeneration related protein)
- MELK (maternal embryonic leucine zipper kinase)
- MAP2K2 (mitogen-activated protein kinase kinase 2)
- BICD2 (BICD cargo adaptor 2)
- FECH (ferrochelatase)
- WASHC3 (WASH complex subunit 3)
- A2M (alpha-2-macroglobulin)
- PXDC1 (PX domain containing 1)
- IRS4 (insulin receptor substrate 4)
- EPB41L3 (erythrocyte membrane protein band 4.1 like 3)
- ERBB3 (erb-b2 receptor tyrosine kinase 3)
- BEX4 (brain expressed X-linked 4)
- UBE3B (ubiquitin protein ligase E3B)
- ZBTB35 (zinc finger and BTB domain containing 35)

Down-regulated or lower (231):
ABCB6, ABCC6, ABCD1, ABCF2, ABHD6, ACAA2, ACRV1, ADAMTS6, ADGRB3, AGXT, AJAP1, AKAP13, AKT1, AKT3, AKTIP, ALAS1, ALDH4A1, ALDH6A1, ALG12, ANK1, AP3D1, AP4E1, APBA3, APC2, APOC4,
APRT, ARFGAP1, ARTN, ASAP3, ASCL1, ASGR2, ATF4, ATP2A3, ATP5MJ, ATP6V0E1, ATP8B2, B3GAT1, BAD, BBS10, BCAR3, BCL6, BCLAF1, BFAR, BLCAP, BPIFA1, BRCA2, C14orf93, C1orf159, C2CD2, CASKIN2,
CASP2, CBLL1, CCL18, CCL5, CCT8L2, CCZ1, CD27, CD33, CD3E, CD40, CD47, CD55, CD7, CDH11, CDK12, CDK2, CDKN2D, CEBPA, CEBPD, CELF2, CENPA, CEP97, CHAD, CHL1, CHN2,
CHRNG, CIZ1, CLDN18, CLEC5A, CLIC4, CLTA, CMA1, CMAHP, CMPK1, CNOT3, CNOT4, CNOT8, COCH, COLGALT2, COMMD8, COPE, COPZ1, CPNE3, CPNE6, CPSF7, CREBBP, CSPG4, CTAG2, CTNNA1, CYP2E1,
CYP2W1, CYP3A4, CYTH1, DAB2, DCAF6, DCAF8, DCK, DDAH1, DEK, DENR, DGCR6L, DHRS7B, DHX9, DICER1, DNAJC9, DOCK6, DPT, DUSP22, DUSP4, DYNC1LI2, DZIP3, EFNA4, EHMT1, EID1, EIF3M,
EIF5B, ELAVL4, ELF4, EMC8, EMC9, ERBB2, ERG, ETF1, EVA1B, EVX1, EYA2, FAM90A1, FASTKD1, FGFR1, FNDC3A, FTSJ1, FXR1, GGA1, GHR, GINS1, GNAO1, GNAT1, H4C4, HERC5, HES2,
HOXA6, HOXC10, HOXC5, HPCAL4, HUS1, ICAM3, ID4, IFI44L, IGF2R, IGFALS, IKBKB, IL22RA1, IL6, IMPDH1, ING1, ITCH, ITGAE, KBTBD11, KDSR, KYAT3, LSR, MAPKBP1, MFSD1, MISP, MMP1,
MSH6, MUC1, MYL9, NALF2, NAV2, NFIL3, NOS2, NOTCH1, NOTCH2, NPEPL1, NPHP4, NR1H2, NR4A3, NRP1, NRSN2, NRTN, NTRK2, NUP133, PAK4, PDE4DIP, PHC1, PIK3C2B, PLXND1, POP4, PRKACA,
PRKAR1A, PRKAR1B, PSTPIP1, PTK2, PYGL, RAB27A, RADX, REEP4, RPA1, RPS6KA1, RREB1, RSU1, SCARB1, SHB, SHC1, SLITRK2, SNHG32, SNX6, STAT5B, TBL1Y, TCAF1, TENT4A, TGM2, TIMM17B, TMEM267,
TRIM2, ULK2, USP14, WIPI1, WSB1, ZMYM2
